Organism: Homo sapiens
Source: Enrichr library L1000 Kinase and GPCR Perturbations
Set type: genes differentially expressed after knockdown, knockout, mutation or overexpression of the named gene
Resource: https://clue.io/

Up-regulated or higher (300):
AAR2, ABCB7, ABHD6, ABL1, ACAT1, ACBD3, ACSS3, ACTR5, ACVR1B, ADAMTSL4, AGRP, AGTPBP1, AHR, AIMP2, ALOX15, AMBRA1, AMH, ANGEL1, AP2A2, AP3B1, ARHGAP26, ASIC2, ASS1, ATF7, ATP5MG,
ATP9A, AVIL, AXIN1, BEST2, BHLHE40, BICRA, BIN3-IT1, BMP3, BTBD18, C1orf216, CA5B, CAPN9, CARD10, CBLB, CCDC170, CCDC28A, CCDC69, CCDC70, CCDC93, CD209, CD4, CD80, CDC14B, CDK13, CDK5RAP1,
CHN2, CLCN5, CLCN7, CLCNKB, CLEC4M, CNBP, COL9A2, COX6B1, CR1, CRIP1, CROT, CRYBB1, CYP2A7, CYRIB, DCAF4, DCLRE1B, DDO, DDX28, DDX43, DENND2D, DENND6B, DHRS1, DIO3, DLG2, DLX4,
DNAAF8, DRC11, DYM, DYRK1B, EDC3, EDC4, ELAC2, ELMO3, ELOA2, ENOX2, ENPP1, EOLA2, ETNK2, FABP2, FBXW4P1, FGF8, FNBP4, FOLR2, FOS, FOXC1, FOXO3, FRMD4A, FSHB, GAK, GHR,
GID8, GOSR1, GPATCH2, GPRC5C, GRM1, GRPEL1, GSTO1, GSTP1, GTF3C1, H1-1, HDAC11, HEATR3, HES1, HMGXB4, HOXC11, HOXC5, HPS1, HPS6, HTR1F, HTR3B, IER3, IFT27, IGFBP3, IGHA1, IGHG1,
IGHMBP2, INPPL1, ITIH4, IVD, KCNQ1, KCTD14, KIF17, KIR3DL3, KLF6, KLHL36, KLK1, KRT36, KRTAP1-1, LARP1, LAT2, LCT, LIMS1, LINC02249, LINC03124, LOC100287590, LOC100507424, LPAL2, LRRC61, LYPD1, MAP2K1,
MAP2K5, MAP3K13, MARCKSL1, MAST2, MCCC1, MECP2, MED20, MEGF6, MIA2, MICU1, MMP1, MNS1, MOCOS, MON2, MOSPD1, MRPL35, MRPL39, MRPS31, MRPS33, MSMO1, MYLIP, MYO10, N4BP2L2-IT2, NBR1, NCOA3,
NCOR2, NELFA, NGLY1, NIPAL2, NUDT13, OAZ1, OR2B6, OR52A1, OSTF1, OTUD3, PABPC1, PAX3, PCDHGA10, PCGF1, PDSS2, PEX3, PGS1, PHB1, PICK1, PIEZO1, PIGV, PINK1, PITPNM1, PLA2G10, POLDIP2,
PPARGC1A, PPCDC, PPIEL, PPM1F, PPP6R2, PRAF2, PRR14L, PRRG4, PRSS12, PSMB1, PTCD1, PTCD2, PWP2, RAB4A, RAD51B, RANBP10, RANBP9, RARB, RARG, RBM26, RBM4, REM1, RHEB, RLBP1, RMC1,
RNF138, RNF8, RPA4, RPL17, RPL35A, RPL37A, RPL6, RPL7, RPS15, RPS7, RUVBL1, SAP18, SAP30L-AS1, SDHB, SERPINA3, SIRT5, SLC15A2, SLC16A8, SLC20A2, SLC25A36, SLC8B1, SLC9A2, SLC9A5, SMG6, SNX1,
SNX16, SPARC, SPG7, SPTSSA, SSX3, ST7, STAB2, STN1, STX18, STX3, TAF4, TAS2R7, TBC1D2B, TBR1, TCP1, TDRD7, TEAD4, TFIP11, THNSL2, TIAM2, TICAM1, TJP3, TKFC, TMOD1, TMSB4Y,
TMT1A, TNIP2, TPSG1, TRIM23, TRMT9B, TSGA10, UBA1, UBR2, UBXN2B, UFSP2, UQCC1, UROS, USP4, VAV3, VPS13C, VPS13D, VPS39, WASF1, WASL, WFDC8, XKR8, ZBED1, ZFP36, ZNF207, ZNF467

Down-regulated or lower (300):
INSR, CYP2A7P1, CFB, ZNF639, ADAM3A, PURG, OR1F1, PUM2, PBOV1, SLC4A7, CENPO, ADAM18, CST8, PPIAL4A, FGF23, DKFZP434A062, ZNF764, POMT2, ABCC4, MYRF, LRRC3, IKZF3, PDHA2, PUF60, ALDH3B2,
ROM1, TDRD1, ATXN3L, PHGDH, SLC6A2, BCL2, NABP1, ATXN10, HIPK2, LOC100287483, ACR, ZBTB7C, CBL, ATP2C1, CCL17, CHM, GLI2, NEUROD2, CACNG5, GSTCD, EPB41L4A-DT, ZC3H11A, ITGB1, FMO6P, ZNF174,
PCDHB8, SPAG11A, KLF12, RASSF8, MYCN, GAPDHS, ROS1, AFDN, XCR1, CTSD, RNF32, HTR4, SKIC8, EYA3, SCN7A, QRSL1, GRK3, RAB40AL, LNPEP, KIAA0040, SKA1, CORO1B, SLC7A2, HTR7P1, DEDD,
PTH1R, RNF7, MTNR1B, SLC39A2, DZIP3, TIMM9, GBX1, NPHP1, TNP2, ARID3A, KMT2D, EMC1, SCN2A, SLC22A17, TRIM46, RRP12, FGF7, KCNQ2, ANXA9, SIDT1, SLC22A11, DNAJC3, MFF, KIAA0319, RTN4,
CNKSR2, ZNF671, GABRQ, SPAST, PKD2L2, SLIT3, SMG7-AS1, ZNF771, PSPH, CACNG2, CHRM2, B4GALT7, SEMG2, INSL6, RTL8A, TLE1, RS1, JPH2, CDX4, OAZ3, JMJD7, GNRH2, CRYBB2, ZC4H2, GRM5,
TTTY15, TEF, SRSF5, AFF3, PDZRN4, RAD51, NEUROG2, CAMK2A, XPNPEP2, SPAG7, DCAF17, GRIP1, LDHB, ATP5IF1, SGCB, CDC25C, ARHGEF15, CTCF, BORA, PSMB6, DNAH17, FGF5, ITGAE, EXOG, EEF2KMT,
FGF18, MAFK, MYT1, H2BC13, SLC17A1, ID2B, PLXNB1, KHNYN, NQO2, BIRC7, TM2D1, MYH13, H2AC4, NRIP3, EXTL3, FAM163A, SIM1, PTPN1, SMCHD1, ILK, DPY19L1P1, CFAP46, KRT38, GLRA1, TNFRSF10D,
ARID3B, TNFSF18, DNAJC13, GJC2, GMNN, CDC23, VPS45, JAK3, ZBTB6, CCNA1, MAN1A2, ABCB8, PCDHA5, OR3A2, RANBP17, SRPX2, TMED10, NOS1AP, DPF1, TMEFF1, TBX5, NPEPL1, GGA2, ZIC4, RCAN3,
GAGE1, ATP5MC2, RASA3, HTN1, TBL1Y, TSBP1, AMELY, COL4A1, RASA1, NRTN, EIF2B4, ROBO4, UNC93A, DDC, GABRG3, CDC27, TAS2R8, RFX1, CUL7, TRBV10-2, TTC22, DSCC1, CHAC1, VPS54, PCDHB1,
TMEM50A, TRDMT1, CALY, MLL4, SPATA31C2, IL12A, OR2J2, FOXN1, PKD2L1, TRPC7, LBX1, ZNF79, COL9A1, SETD4, S1PR1, AQP6, SLC24A2, RERE, ITGB5, SORT1, SLC9A3, MS4A5, GABRA3, YIPF1, NUCB2,
RFPL1S, DOCK9, TREX2, NPPC, ADAM29, MYO15B, RNF38, FAM162A, GRM7, ITGB1BP1, KIR2DS1, MINDY1, MRPS18C, CLN3, FUBP1, DMC1, CENPN, BUB1, ERO1A, RMI1, SMR3A, H2AZ2, CUL4B, SLC25A42, FOXA1,
SNTG2, F5, AGGF1, NXPH4, ACTR6, INTS3, LRFN3, TSSK2, NRL, PRKN, ADGRD2, PRRG2, KCNK10, RBMXL2, TCEA1, PSD, LINC00474, CLDN14, SLC52A2, NTN3, SACM1L, AVP, ACTN3, CDKL1, SNHG3

Gene set: CXCR2 knockdown 96h PC3
